Organism: Homo sapiens
Source: BioGRID ORCS
Library: Avana (CRISPRn, knockout, Cas9)
Format: Pool, negative selection
Genes scored: 17670
Analysis: CERES
Hit criterion: Score.2 (FDR) < 0.05
Study: Meyers RM (2017), PMID 29083409

Hits (2155):
CDC123, SF3A1, POLR2L, WEE1, YRDC, SNRPD1, PSMA6, TXNL4A, PSMA3, PHF5A, PSMA1, PSMB3, BUB3, YARS1, MAK16, EIF2S1, RPS11, RUVBL1, CCT3, RAN, POLR3A, GINS2, PSMD7, DDB1, SNRNP200,
KPNB1, CHAF1B, PPWD1, PSMD14, LUC7L3, PUF60, SS18L2, RACK1, RPP21, VCP, TBC1D3C, KIF11, PRPF19, DHX37, NSF, RPS20, ETF1, NEDD8, FARSB, PCNA, TARS1, SARS1, RPL18, DBR1, CDK7,
PAFAH1B1, RRM1, ESPL1, PSMB5, RPL4, RPL23, KARS1, ATP6V1F, AARS1, INTS9, AIRIM, CLNS1A, SNRPF, CDC16, COPB2, ATP6V0C, INTS11, COPA, ANKLE2, POLR1C, GTF2A2, TRNT1, XPO1, MASTL, BUB1B,
PRELID1, CDC23, SMU1, CSNK2B, ATP6V1B2, SMC2, CDCA8, WDR82, DYNC1H1, ZMAT2, RFC2, XAB2, RPL12, RNPC3, SPC24, RPL11, CHMP6, CDC45, CLTC, EIF3A, CDK1, POLD3, ANAPC11, POLR3B, COPS6,
GUK1, BUD31, HNRNPK, TONSL, PSMA2, KIF18A, EEF2, COPB1, RPS9, DDX55, RPL27, SNRNP25, SF3A2, UTP4, SNAPC1, TUBB, POLR2E, TIMELESS, LRR1, MTREX, RPS6, DTYMK, HAUS1, VPS25, MTBP,
RBM22, XRCC6, POLR1A, BUD23, PFDN2, DDX49, UTP15, CIAO3, DNAJC17, TOP2A, WDR7, SNAPC5, HARS1, SFPQ, RFC3, U2AF2, LSM2, NDC80, POLR2I, NARS1, POLR3K, PSMD4, CDC27, SF1, TRMT112,
POLR3H, RUVBL2, DYNLRB1, NEDD1, RPL37, MYC, PSMA5, BIRC5, RPL10A, ALG11, CKAP5, U2AF1, RPL8, MCM5, LYRM4, ATP6V0B, RACGAP1, SNRPB, SRSF2, EIF3E, WDR74, NIP7, POLE2, SBDS, MRPL21,
DTL, CHEK1, DNAJC9, RBBP5, RSL24D1, DPAGT1, TRRAP, SUPT6H, PDRG1, QARS1, RRM2, MMS22L, SOD1, MED30, WDR43, LSM8, FAU, UBE2M, PKMYT1, POLR2B, EXOSC8, SNRPA1, HSPA9, PELP1, GINS1,
TIMM10, ARMC7, RCC1, THAP1, COPG1, MARS2, SPOUT1, SDE2, UBL5, TINF2, DDX56, NCBP2, WDR12, CENPW, SAE1, DNM2, RPS29, POP5, ALDOA, PSMB4, RPL9, POLE, CARS1, TXN, SEC13,
ISCU, DDX47, PSMB2, MED11, NACA, PSMB6, RPA1, TUT1, CDK9, RPS13, MARS1, CCT4, YJU2, POLR2J, CDIPT, PAK1IP1, ECT2, SNW1, PSMA4, RPS18, SNRPC, AP2S1, POLR3F, DONSON, ERH,
SSU72, TSR1, RTCB, COPS3, SNRPD2, CDC5L, RNGTT, GRB2, GGPS1, SF3B5, POLR1B, DUT, PSMD6, CSE1L, RABGGTA, WDR55, PSMC6, ATP1A1, PKM, NUDT21, PRPF8, HNRNPH1, BRIX1, EIF5, SF3B4,
RABGGTB, RBM25, SPC25, SMC3, RAD21, SEPHS2, SRSF7, COPS5, NOC3L, SRBD1, CCT2, PSMA7, ELP6, SLC39A7, ZMAT5, ARCN1, PCBP1, AFG2B, ARL2, TRIAP1, ELP5, RPL19, DHX15, PWP2, TOMM22,
ANAPC2, PSMG4, RPS15A, TUBG1, ATP2A2, ELOB, SRSF3, ACTL6A, CWC22, CHMP2A, PSMC5, SNRNP35, RPLP0, RPL5, ATP6V1A, PMPCA, USPL1, ELP3, TRAPPC3, SENP6, SNRPE, PRMT1, COPS4, CAPZB, CENPN,
RPS24, PSMD13, DYNC1I2, CCNA2, NFS1, RPS16, CENATAC, MMS19, UBA2, SLU7, PRIM1, PRPF31, HAUS5, GPN1, RPL14, UPF2, UBTF, PDCD11, SCFD1, NCAPG, CIAO2B, CHAF1A, THOC7, GNL2, EIF3CL,
PLK1, PPP4C, MFAP1, PPP1R8, DDX54, MDN1, PSMC3, MTPAP, DHDDS, PTPA, POLR2A, GTF2H4, ZPR1, CRCP, LONP1, PELO, ATP6V1G1, AP2M1, GAPDH, USP36, RPA3, RRP12, HYOU1, MIS18A, SRP54,
GEMIN5, FBL, CFAP298, CDC7, DDX41, PDCD2, IARS1, TCP1, VIRMA, DHPS, DHX33, CLP1, KIF23, HEATR1, HARS2, LTO1, SNRPG, UFD1, CCND1, MRPL43, PPP2R1A, EARS2, ACTR6, CRNKL1, CENPK,
MCM7, PCBP2, RANGAP1, RPS17, NCAPD3, NCAPG2, BRF2, SNAPC2, ABCE1, EIF1AD, POLR2D, PRELID3B, METTL1, SF3A3, KIN, RPL24, MRPL57, SCAP, TICRR, EIF4A1, RAE1, PGD, NMD3, IK, HNRNPC,
RPS25, SNU13, PSMD3, DDX10, NOP10, RPL32, NELFB, SUPT5H, SEC61A1, CINP, WDR77, NCAPH2, SRP72, WDHD1, KRI1, RPS19, RIC1, SNF8, NRDE2, METTL16, UPF1, FNTB, RRS1, RPLP2, CTCF,
CFLAR, RSL1D1, AURKB, NUP43, URB1, PPP6C, SF3B3, EXOSC4, WDR18, TARS2, NIFK, PRPF38A, OSGEP, GPN2, H3C15, CHCHD4, RMP64, GTPBP4, POLA2, PTPN23, WDR75, EIF4A3, CPSF1, RPL3, RPA2,
EIF2B2, DDX42, SAP30BP, TAF6, EXOSC10, PRC1, RPE, GSPT1, CDT1, POLD1, XRN2, TUBGCP2, ALG2, TTK, IPO11, NAA50, PHB2, TAMM41, SNAPC3, PCID2, NOP58, DNAJC11, ELP1, SUPV3L1, SSRP1,
CTNNBL1, TYMS, RPP40, RTRAF, CNOT3, PAM16, VHL, RPL7, HDAC3, YKT6, ZNHIT2, SEH1L, UTP20, UBR4, SMG1, PHB1, PPA1, WARS1, RPAIN, TBC1D3H, CIAO1, IMP4, NOL9, FEN1, DPH3,
ILF3, NUP85, POLR2G, SRSF11, CPSF4, GINS4, ADAT2, CPSF2, CFL1, PYROXD1, PRPF6, TAF2, COPE, RPS28, TBCB, AHCTF1, SNRNP70, FCF1, MNAT1, RAB6A, KANSL3, SHQ1, XPO5, PI4KA, PMPCB,
TOE1, USP5, CHERP, MRPL33, DCTN5, CPSF3, NMT1, MVK, PRMT5, TBCD, DHX8, SMARCB1, TMA16, TAF1C, MRPS21, BYSL, TTC27, RPL7A, NUF2, NHLRC2, UBA3, ESS2, FARS2, MCM2, VPS28,
NAE1, NPLOC4, ISY1, PSMD1, ZNF830, DARS1, RPL38, ALG14, ARIH1, YARS2, RBM14, WDR73, URI1, TAF5, NOL10, UBE2G2, RBBP4, RPL27A, PMF1, NSA2, VARS2, EPRS1, PSMB7, PIK3C3, UTP3,
TAF7, TFRC, TRAPPC1, RAD51, VARS1, ILF2, IMP3, CCT5, MTOR, KRR1, ANAPC4, HNRNPM, LETM1, CCT8, NUP133, PAXBP1, FBXO5, CTPS1, RFC5, TARDBP, PRPF38B, WBP11, NVL, EIF3M, MRPS11,
NDUFAB1, RPS3A, NUP93, NCOA4, CDC20, NUTF2, MYH9, DDX5, DAD1, SYMPK, MRPS12, METTL14, RBM8A, LSM7, TANGO6, RNMT, NAT10, DCTN2, SBNO1, EXOSC5, NOP16, TBL3, TSEN54, MED8, ACTR8,
NSMCE1, MIS18BP1, CDC40, INCENP, DMAP1, RPAP1, YEATS4, POLR2K, MRPS24, RPP30, NLE1, WDR5, DDOST, NUS1, NOP56, ZBTB11, PPP1R12A, GARS1, VMA12, JAZF1, STX5, EBNA1BP2, WDR1, FAF2, TRAPPC11,
MED4, SRRM1, OIP5, NOP2, SACM1L, RPL17, EFL1, SON, PLK4, MRPS6, EWSR1, EXOSC7, ECD, PPP1R10, SAP18, MCM4, CACTIN, SGO1, ACTB, INTS3, TBCC, PABPN1, MRPL12, EXOSC6, CDC6,
PTPMT1, INTS1, TRAPPC4, PES1, BMS1, LSM3, SNAP23, NAA15, HSPE1, NDOR1, RBM19, QRSL1, RRP1, PFDN6, GRPEL1, CRLS1, TNPO3, IPO7, EEF1A1, RPN1, GTF3A, EIF3I, GPS1, INTS4, ABCF1,
ESF1, SNRPD3, RPL37A, NOP14, AK6, MRPL14, CEBPZ, SKP2, SF3B1, POLR1E, MRPL4, GET3, RPS14, POLR1H, FOXD4, PSMC2, COPS2, TOP3A, POLR2C, SF3B2, HSPA5, GFM1, TMED7, PSMD11, PPIL4,
UBE2I, ANAPC15, ATP6V1D, LARS1, OXSM, ATP6V1E1, IARS2, METAP1, SYF2, EP400, RPS27A, RPF2, ANAPC13, PLA2G10, DDX24, ACTR10, DSN1, RIOK2, CHMP5, TOMM40, GOSR2, RFT1, LARS2, ICE2, PLRG1,
HNRNPU, CUL1, VMA22, RPS12, GTF2B, TPR, PSMC1, INTS5, TUBGCP5, SMC4, PTBP1, CSTF1, EIF2B1, HSPD1, DCTN6, TTC4, RBM28, TERF2, COPZ1, RAD9A, INTS14, PCF11, HAUS4, AARS2, PSMC4,
MRTO4, DDX21, MRPL10, PGS1, EEF1G, CDC73, SRP14, WDR3, ATR, EIF3B, CAP1, RBM17, ZBTB35, RPL18A, NAPA, NAA20, PTCD3, URM1, HMGCS1, RRN3, GPN3, RAD51D, SRP68, USP8, GEMIN6,
MBTPS1, POLRMT, DAP3, DIS3, MCM3AP, PRORP, MRPL16, COG3, RPL36, LSM6, TIMM13, PRPF4, SKP1, TIMM44, UBE2L3, TPX2, AFG2A, CNOT9, MRPS7, RPLP1, HIRA, VPS13D, SRSF1, NRF1, CENPA,
NHP2, GTF2E1, RBM39, DNAJA3, PSMD12, CDC42, ALG1, CTDP1, THOC1, AURKA, TPI1, MRPL27, WTAP, YJU2B, RARS2, GRWD1, PHAX, NUP214, MCM6, MED6, COPS8, CMTR1, SNRNP27, EIF4E, ANAPC5,
CYB5R4, TRAPPC8, HAUS3, GET1, RPL35, VMP1, SEM1, XRCC5, TTI1, SMN2, SDAD1, RPL31, PABPC1, FAM86B1, SMNDC1, EXOSC2, MRPS23, FARSA, CDK11A, GBF1, TFIP11, HINFP, RIOK1, TOMM20, SIN3A,
TXNRD1, SARS2, AFG3L2, INTS7, TEN1, DHFR, GMPPB, RPP14, CCNH, KAT8, TFB2M, AQR, TUBGCP4, UQCRC2, SCD, RFC4, CNOT1, SEPSECS, SUGP1, RBM48, MRPS18B, RBBP6, MED22, PPP2R3C, RPF1,
EIF4G2, METTL3, SUPT16H, NOP53, ATF4, RPL23A, TSEN2, TUBB4B, SSBP1, ZNF207, POLR3E, TIMM9, RPS15, NOP9, CCNK, PNPT1, CCDC174, POLR3C, PSTK, BRF1, SNAPC4, POLD2, MFN2, RAB10, MRPS25,
GINS3, EIF3D, MRPS34, CFAP20, CCAR1, MRE11, MRPL13, PGAM1, TTI2, CIAPIN1, MAGOH, RTTN, TOP1, MRPS14, NAA35, SNIP1, RPP38, EFTUD2, MRPL53, ZCRB1, DDX23, SRCAP, HSCB, RMI1, RPS8,
THG1L, FDXR, WDR48, NOB1, TWNK, TBCA, CNIH4, SNUPN, EIF2B3, PFN1, MED18, CENPC, GTF2H1, RBBP8, PTPN11, STIL, LRRC57, PPIL2, ZNHIT3, CDCA5, UBA52, ISCA2, NCBP1, DHX16, SMG5,
MAD2L2, SRFBP1, LSM4, GMNN, SART3, POLR1F, CDC37, DOHH, TTC1, RPS3, EIF5A, PWP1, GTF2A1, PPAN, EIF2B4, POLR2H, TSG101, SPDL1, CMPK1, BANP, DDX59, EIF6, MRPL49, MRPL39, UROD,
SLC25A26, CTU2, MRPL15, NUBP2, YEATS2, MVD, BOP1, ADSL, IPO9, ATRIP, ATP6V1H, SYS1, NUCLEOLIN, TFAM, RAD17, NDUFS5, RPS27, CHMP3, MRPL36, EIF3H, TMED2, SNRNP48, ERCC2, MPHOSPH10, ORC3,
PREB, EIF3F, GNB1L, GTF3C6, UQCRH, GTF3C1, SASS6, SMG6, NUDC, BCLAF1, HNRNPL, COASY, GPI, CUL2, SLC35B1, AHCY, NUP88, RCC1L, WDR4, NOL12, GJA3, MCM3, ENO1, TOPBP1, GNL3,
RTF2, HSF1, CHD4, TXNL4B, CDAN1, BANF1, ELAC2, TIPIN, MCMBP, KTI12, MRPS5, SLC7A6OS, MED17, RPS23, KRABD5, PSMG3, MOCS3, MRPL34, USF2, NRBP1, USP7, BRAT1, TSPYL5, NCAPH, EIF4G1,
TRAIP, NOTCH2NLA, RUMY2, MRPS10, PRPF40A, C19orf53, MRPS22, GFER, ATP6V1C1, MRPL38, CLASRP, BAP1, NUP205, GLRX5, ELP2, TRPM7, UBE2N, H2BC11, LSG1, CAND1, MRPS35, PPP2CA, NOL6, CHORDC1, CYCS,
POP1, PHF23, MRPL18, INTS8, TELO2, GTF2H3, NSMCE3, CCDC86, RPL26, UTP23, RNF40, POLR2F, MTG2, NUP62, RRP7A, NFYB, LSM5, MED7, STAMBP, BCAS2, IPO13, LCMT1, GEMIN4, ELL, PRPF3,
COX17, ARMC5, RPTOR, GGTLC2, PPIE, UFM1, HAUS6, PHF12, OTOP1, MRPS27, SRRM2, CHCHD1, CYC1, ZWINT, MEPCE, NOC4L, NPM1, TAF8, C1D, WDR70, HEMK2, TRMT5, KNL1, MRPL32, KAT5,
MRPL35, NFYC, CENPH, LIN54, RPSA, MRPL2, UTP18, SPRTN, SPCS2, RARS1, EIF3G, LRPPRC, UBAP1, WDR46, ATP5F1D, MZT1, AGAP6, SNRPB2, MRPL41, EIF1, ST20-MTHFS, RNF20, MRPL55, THOC3, POT1,
PPP1R2, PFDN1, FMC1-LUC7L2, RPN2, HYPK, UBA5, DDX51, BORA, OR4F4, RPS5, DDX20, MSTO1, KCMF1, GTF2E2, ANKRD49, SREBF1, ZNF574, DDX27, LTV1, UTP6, NAPG, PAF1, HGS, DDX18, PPP1R11,
EXOSC1, DDX6, LENG8, COX7C, MTCH2, TRAPPC5, ANAPC1, TAF1B, PPP4R2, RPL13, UQCRFS1, TPRKB, RPS2, CUL3, HAPSTR1, SRSF10, EMC3, FTSJ3, PNN, 729574, RPL15, PDAP1, ORC6, ADAT3, NDUFB10,
MRPL17, MAD2L1, RRP15, DICER1, NXF1, BRD4, SLC25A3, SEC16A, TUBA1C, NUP160, NAA25, CHMP4B, PPP1R7, NOL8, TTF2, E4F1, FCHO2, MRPL23, DHX9, BCL2L1, MAT2A, LSM11, NSMCE2, NCAPD2, CEP43,
POP4, INTS2, SFSWAP, ZNF559, DCTN4, NOM1, MARCHF5, ANAPC10, PPARGC1B, KLC2, MIS12, NOC2L, ANKRD20A2P, XRCC2, NDUFA11, COQ4, TAF1D, CEP192, YY1, CEP85, H2BC14, TICAM2, TIPRL, ACSL3, TPT1,
TEX10, MRPL20, GABPA, UTP11, BUB1, THOC5, FAM32A, NDUFB3, POLR3D, NKAPD1, NRDC, LINC03124, OR1J1, USP39, COX5A, TMEM258, ZC3H8, MAU2, DNAAF10, H2BC13, FNTA, RNPS1, AKIRIN2, TLN1, TIMM29,
METAP2, GCN1, NR2C2AP, ALG1L1P, SF3B6, COQ7, MRPL28, WDR25, DPH6, TCOF1, GPX4, CTR9, LCE1C, AASDHPPT, NUP107, URB2, SAMM50, CCNB1, NOPCHAP1, GALP, DENR, DHX35, EEFSEC, SKA3, HSPA14,
CDK2, CSTF3, SNRNP40, IFITM3, ACTR1A, RPUSD4, TKT, EXOC7, TGS1, VEZT, KDM8, DDX52, DCLRE1B, GTF3C4, GMPS, ISG20L2, SART1, NDUFAF8, DIMT1, VPS41, ATP5MF, DERL2, FIP1L1, ZC3H18, H2BC4,
NPAT, ZRANB2, NDUFB7, GEMIN7, CENPT, MRPS2, ZNHIT1, PSMD2, ORC1, FXN, SNRPA, TACC3, DNAJC19, ARHGEF7, TUBGCP6, MRPS16, ZNF622, POC1A, MRPL45, CDK8, ZNF492, ANLN, HLA-C, MRPS26, USP37,
PARS2, GOLGA8K, NELFA, ZNG1B, EMC1, CCNC, POLG2, TSLIG3B, CEP131, TAF10, UQCRC1, WDR24, NBPF3, NUP54, ATL2, MRPL46, NFRKB, U2SURP, NUBP1, UBE2D3, TAF1A, GLRX3, ARGLU1, DCTN3, FOSL1,
AQP7, TUBGCP3, GTF2H2C, LAMTOR2, RPL7L1, UQCRB, TIMM23, ANKRD17, RBAK-RBAKDN, NUP155, KRTAP4-2, EDC4, MRPS30, ATP5F1C, DDX46, MRPL40, CPNE7, MRPS9, STN1, NDUFB4, NUP98, PNKP, RPAP2, RPS21, PMVK,
CCDC59, PEX6, H2BC15, AAMP, PPP6R3, MIMS1, MRPS31, PDCD5, RABIF, SKIC8, NAF1, XRCC3, EXOSC3, BDP1, C9orf78, RBX1, COA7, CFDP1, MRPL54, PSMG2, STX18, ACIN1, SMARCE1, FAM25G, THAP12,
UNC50, VPS18, NDUFAF3, NOLC1, PRDM10, SMC6, RPL28, H3C13, ACTG1, SRP9, GTF3C2, NUCB1, PPP1CB, CLSPN, ZNHIT6, VPS37A, EXOSC9, HNF1B, UBA6, GPHRA, HAUS8, RPRD2, PEX1, SUPT4H1, MCM10,
LSM10, WAPL, TFB1M, PTCD1, LRRC37A3, EXOC5, RCL1, INS, NSRP1, DOLK, TSFM, ZBTB17, SACK1H, EXOC3, HMGCR, OGDH, BIRC6, FNBP4, RPL34, CHMP7, RNF8, DDX19A, CAMLG, ZNG1C, H2AZ1,
H2BC6, ACOX1, DDA1, SEC61G, MED21, MYO1H, IFITM2, EIF4B, NOL11, MRGBP, AHCYL1, DBF4, TMX2, PDE4DIP, DDX11, TRMT10C, H2AX, TSEN34, NASP, WNK1, PRKRIP1, DPH1, EEF2KMT, MYBBP1A, RPAP3,
RPRD1B, TEDC1, KCTD10, MRPS18A, ICE1, STARD7, MRM2, WDR83, TFDP1, YPEL5, NPIPA1, INTS6, RNASEH2C, DNM1L, BRCA1, NDUFS1, GAK, ZNF676, NOL7, CHTF8, TBCE, RBMXL1, VPS36, LENG1, HMGB1,
RBM42, ZNF253, LAMTOR4, PEX10, PSMD8, RPS19BP1, H2AC20, PEX26, STAT5A, PRPF18, PEX14, BRCA2, SDHB, COG1, PYM1, UFL1, PCYT1A, COX15, GLE1, NPIPB5, PPIL1, NSUN4, CRIPTO, CALM1, METTL17,
GTF2F2, HJURP, PPP2R2A, DNLZ, GTF3C5, LAMTOR3, RAD51C, VPS51, CCDC137, TP53RK, GTF3C3, SGF29, MRPL9, MED20, EAPP, ATP5F1B, MARCHF6, BCS1L, TUBD1, ACLY, PRP4K, MRPS18C, CBX1, TRIP13, PDPK1,
TIMM22, RGPD6, SDHD, EPN3, PPY, MRPL3, SRP19, MAD2L1BP, LEMD2, TSPAN31, CD2BP2, TMEM82, PPIA, RPL17-C18orf32, NUMA1, SETD2, GADD45GIP1, PITRM1, HMGN2, FBXW11, SPATA31A6, DPY19L2, SEC63, ROMO1, FDPS,
DCPS, POU5F1B, UAP1, WDR26, WARS2, FOXRED1, SET, RPL6, LEO1, MST1, PSMG1, GABPB1, CARS2, NDUFA2, NUDT4, PEX2, WBP1L, ORC4, ORC5, BRAP, TUBE1, CWF19L2, LSM12, NDUFS2, PMM2,
REV3L, EIF2B5, HAMP, ACTR1B, SAP130, COG2, GSDMA, ERVW-1, PAGR1, GOLGA6A, TBP, RTF1, USP1, POTEG, CCP110, SETD1A, PPIH, DR1, RPIA, GSTT2B, SERBP1, SMC5, NELFCD, GON4L, STRAP,
C1QBP, PSMB1, NUP153, SIGLEC14, GOLGA6L6, PFDN5, WBP4, RNASEH2A, CHMP1A, PPM1E, DDX1, SPDYE1, PARN, TERF1, RTEL1, POLG, CTBP2, MRPS28, GLMN, SLC7A5, GGNBP2, KRT31, CDK4, SPCS3, YAE1,
ATP5ME, NARS2, OPA1, DARS2, RNF14, PHKG1, TUBB8, SURF6, PDE12, POLE3, CR1L, JMJD6, C17orf58, KRTAP5-7, NAGLU, POLR1G, LIG3, TMEM184A, HEATR6, ATP5F1E, INTS12, SLBP, USE1, GTPBP8, AATF,
POGZ, ACTR2, INTS15, PPME1, COX19, PAXIP1, ACO2, MED10, CKS1B, PIP5K1A, DUSP10, TRIT1, RAC3, NPIPA5, EXOC1, RSRC2, TMED10, PRRC2A, DDX19B, COG4, EFR3A, PET117, BUD13, ERAL1, MEX3A,
WDR33, ZCCHC9, SRF, NDUFB9, RINT1, DGCR8, SDHC, BTBD9, CEP97, KANSL2, ESRRA, SPTLC1, SUGT1, SMG7, HNRNPR, KLHL11, PALB2, NDUFA8, AGAP5, CHD8, WAC, TMEM170B, MED29, ANKRD36, CTDSPL2,
NIPBL, UCHL5, TMSB10, ELP4, C1QTNF4, OR4K1, DNAJB6, DPH2, RGP1, RPL36AL, EEF1B2, DNTTIP2, NDUFA6, PSME1, RHOQ, NSL1, TIPARP, DDI2, SPRING1, H2BC21, UNC45A, SDC1, CCT6A, KANSL1, CADM4,
RPL30, ISCA1, FUBP1, SLC16A5, CNN2, ZNF816-ZNF321P, TSLIG1, GTF2H2, MED25, NDUFS3, KEAP1, SYVN1, TOR2A, RER1, GOLGA8N, INO80, EPOP, OR7A17, IBA57, CPSF6, OR5K2, HSD17B4, ZNF593, GPATCH1, DPF2,
UBE2H, TRMT61A, PIK3R4, STON1-GTF2A1L, PTTG1, ATXN10, UQCRQ, NDUFB8, UBE2C, TRUB2, BNIP1, GGT1, VRK1, CEP152, SKA1, HSPE1-MOB4, SUMO2, PISD, TUFM, COX6C, MIPEP, MLX, MT2A, PPAN-P2RY11, MBTD1,
FABP5, COX5B, COX16, ADRM1, GTPBP10, OS9, ZNF468, RIF1, SDHAF1, UTP25, DNAJC8, YTHDC1, ADAR, MRPL50, OLFML3, ASH2L, RRP36, NUBPL, MED28, PNO1, LRRC37B, SP2, CXXC1, SDHAF2, GTSE1,
PDCD7, ADTRP, RPS7, PPP1R15B, NDUFB6, FUS, SRPRA, KHDC4, KIFC2, MRPL47, LINC02875, NDUFS8, GOLGA6B, NPEPPS, DNAJB12, PPP1CA, MRPL30, FASTKD5, EMC7, ZW10, MATR3, KNTC1, HNRNPCL1, SEPTIN14, PLEC,
EXOC8, LIN52, INTS13, SLC35G6, SCNM1, PXN, UBC, FIS1, ODR4, DMRTA2, E2F3, SLC25A10, RRP9, MYBL2, CHD1, ZC3HC1, ZNF317, SRPRB, ATIC, ARF6, BTF3, MRPL37, ABCD3, TMEM41B, YBX1,
BARD1, MTERF3, TUBA1A, HSPB9, GNL1, ZNF407, FGF10, TUBB3, GPR17, CCNL1, DOCK6, STIMATE-MUSTN1, REXO2, TLCD1, GATB, PTK2, ZFR, HUS1, ZNF254, MCRS1, ATP5PB, ERCC3, OSTC, ARGFX, FRG2C,
DROSHA, POTEI, RHEB, MECR, C16orf86, ARFRP1, GAR1, SLC25A28, CSDE1, CNOT7, SMAGP, KATNB1, ELOF1, CPOX, NOS1AP, COQ5, DDX28, MRPL22, ZNF679, USP10, SLC7A8, H2AC8, SLC2A1, CHCHD2, CHGA,
FCGR1BP, PSRC1, ZFP69B, HOXD13, ZNF442, XRCC1, NDUFS7, TAF12, DCTN1, ENSA, PTDSS1, ZNF763, PLEKHG3, ASF1B, CPAMD8, KRT8, MRPL24, KIF22, ZNF236, NDUFAF4, DSCR4, SOD2, ARID2, ABCB10, NDUFB5,
HSD17B12, TENT4B, MDC1, TBC1D3B, NELFE, H2BC3, DDX39B, TEDC2, USH1G, NDUFA10, CTC1, PRUNE1, RNF123, HERC2, NPHS1, MRPL48, NUPR2, COA6, SIVA1, CEP120, CCDC144NL, DRG1, NEK6, PDZK1IP1, ACAD9,
INTS10, H3-3B, ZDHHC17, NEMF, SCRN2, KRTAP15-1, OR11H1, ELOA3BP, SLC9B1, SLC3A2, SSBP3, FITM2, DHODH, PDCD6, ZNF687, AURKAIP1, RBM5, CAPNS1, GRSF1, CENPP, CCT7, NUDCD3, RAD23B, OR4S1, NUP35,
OR4E2, CWC25, SUMF2, DNAJC21, TADA3, CPAP, ZNF273, MIGA2, XRN1, KRT10, NDUFB2, SLC26A10P, EDRF1, TPP2, RANBP2, TIMM17A, ARID3A, LTB4R2, ALYREF, DNAJC2, NDC1, GOLGA6L10, COA5, OR4F21, NPB,
WDR86, EXOC4, ZC3H4, RBM4, ASPM, SCYL1, HMGA2, EIF5AL1, GPR61, MED26, ELOC, NDUFA13, CEP135, SUDS3, TMEM127, CERS2, CDK12, LST1, BICDL2, BET1, KMT2D, TIMCC, IYD, BRD8, FEM1A,
MKRN1, YPEL1, MED9, OR2T5, FOXD4L6, RPL41, EIF3J, CENPE, ZNF385A, NOSIP, NBEAL1, MYL12B, EIF4E2, ZNF335, LCN10, OR7D4, MICOS10, GOLGA8M, MT1G, XPOT, CSH2, TADA2A, KDM4A, PNRC2, SCAF1,
MED1, MRPS15, UQCC2, PTMA, USP19

Screen: Cell-essential genes in HCC827
To identify gene hits at an FDR < 0.05, ORCS estimated FDRs for the CERES Avana dataset using customized gold-standard positive and negative sets of genes. The custom positive set included genes essential in at least 90% of cell lines in both the CERES Avana dataset (PMID:29083409) and the 10 lines included in Bertomeu et al. (PMID:29038160). The custom negative set included genes essential in zero cell lines from one of the two datasets and in <=10% of the other dataset.
Cells: HCC827 (Non-Small Cell Lung Adenocarcinoma Cell Line)
Setup: Timecourse, 21 Days
Phenotype: cell proliferation
